# CPC007 HT29 24H-BRD-K18595892-10.0

Organism: Homo sapiens
Source: Enrichr library LINCS L1000 Chem Pert
Set type: genes differentially expressed after treatment with a drug or compound
Resource: https://clue.io/

Up-regulated or higher (70):
ABR, ADAM28, ADAP2, ADH5, AKR1C2, APOE, ARFGEF1, ASRGL1, ATP6V1C1, AZI2, BATF, BEX4, BNC2, C5, CACNG5, CACYBP, CALM1, CARD10, CASKIN2, CASP10, CAV2, CBFA2T2, CCDC144A, CCNA2, CD81,
CDC20, CDHR1, CFP, CH25H, CHN2, CLPX, CRY2, DDX18, DMRT1, DNMT3L, DSG2, DTL, EBP, ECD, EEF1D, EFCAB11, EP300, EPN2, ERLIN1, EZH1, G6PC2, GATD3, GDI2, GHR, GRM4,
H2BC8, HNF4A, IDH2, IDUA, IMPDH1, L1CAM, LINC03124, NAXD, NOTCH1, NRG1, PLS1, PLXDC1, POLD4, PROS1, PTPRO, SMC1A, SNCA, SYK, TEFM, VAV3

Down-regulated or lower (27):
CD7, UBE3C, ALX3, PDE4DIP, PIP4K2A, KRTAP9-9, AGXT, NPR2, NR0B2, IL16, BCL7A, BDH2, PRDM2, FBN1, CCND2, PLXNB2, GRM8, BABAM2, ACSBG1, EED, KRT19P2, NR0B1, NCK2, ADRA1A, GSAP,
AADAC, KCNK15
